Gene list: Hearing loss homepage hereditary autosomal, PMC6440668 (Table1)
Species: Homo sapiens
Database: Enrichr library Table Mining of CRISPR Studies
Study: PMC6440668
Set type: hits from tables of published CRISPR screens

Genes (58):
KARS1 CDH23 CABP2 NARS2 TECTA DCDC2 EPS8 ROR1 GJB6 STRC TSPEAR PCDH15 TMC1 GRXCR1 RIPOR2 MYO7A MYO3A ELMOD3 WHRN TBC1D24 S1PR2 CLDN14 OTOG SERPINB6 TMPRSS3
CDC14A MSRB3 GRXCR2 TMIE GIPC3 OTOF HGF GJB2 LOXHD1 ILDR1 OTOA LHFPL5 MYO15A MYO6 SLC26A4 PJVK SLC26A5 TPRN RDX CIB2 EPS8L2 USH1C PPIP5K2 TMEM132E ESRRB
CLIC5 SYNE4 ESPN TRIOBP SLC22A4 ADCY1 BSND COL11A2
